# Genes Up-Regulated Upon Heat Shock In Quadriceps Of Hsf1 KO Mice GSE95602

Organism: Homo sapiens
Source: Enrichr library HDSigDB Human 2021
Set type: gene signatures collected for Huntington's disease research
Resource: https://www.hdinhd.org/

Genes (37):
- ABCC2 (ATP binding cassette subfamily C member 2)
- ADAM2 (ADAM metallopeptidase domain 2)
- ADAMTS15 (ADAM metallopeptidase with thrombospondin type 1 motif 15)
- ADRA1D (adrenoceptor alpha 1D)
- APOA4 (apolipoprotein A4)
- CCDC110 (coiled-coil domain containing 110)
- CCL5 (C-C motif chemokine ligand 5)
- CD1D (CD1d molecule)
- CLDN2 (claudin 2)
- CYP11A1 (cytochrome P450 family 11 subfamily A member 1)
- EDN2 (endothelin 2)
- EPHA5 (EPH receptor A5)
- FGF21 (fibroblast growth factor 21)
- FOSL1 (FOS like 1, AP-1 transcription factor subunit)
- GFI1 (growth factor independent 1 transcriptional repressor)
- IL1R1 (interleukin 1 receptor type 1)
- KCNG1 (potassium voltage-gated channel modifier subfamily G member 1)
- KLRB1 (killer cell lectin like receptor B1)
- MCF2L (MCF.2 cell line derived transforming sequence like)
- MYBPHL (myosin binding protein H like)
- NUDT18 (nudix hydrolase 18)
- OVOL1 (ovo like transcriptional repressor 1)
- PALM2AKAP2 (PALM2 and AKAP2 fusion)
- PDE4D (phosphodiesterase 4D)
- PLA2G3 (phospholipase A2 group III)
- POMC (proopiomelanocortin)
- PRSS43P (serine protease 43, pseudogene)
- RTL1 (retrotransposon Gag like 1)
- SLC10A6 (solute carrier family 10 member 6)
- SLC7A8 (solute carrier family 7 member 8)
- SLITRK4 (SLIT and NTRK like family member 4)
- SPHK2 (sphingosine kinase 2)
- TMEM252 (transmembrane protein 252)
- TMEM59L (transmembrane protein 59 like)
- USP54 (ubiquitin specific peptidase 54)
- ZIC3 (Zic family zinc finger 3)
- ZNF474 (zinc finger protein 474)

Study: GSE95602
